# Canagliflozin_HepG2/C3A

Organism: Homo sapiens
Source: Harmonizome dataset Tahoe Therapeutics Tahoe 100M Perturbation Atlas
Set type: drug perturbation
Association: gene-drug perturbation associations by differential expression of gene following drug perturbation
Measurement: gene expression by RNA-seq

Canagliflozin perturbation in HepG2/C3A cell line (Tahoe Therapeutics)

Increased expression (100):
- FN1 (fibronectin 1)
- SERPINE1 (serpin family E member 1)
- IGF2 (insulin like growth factor 2)
- LRMDA (leucine rich melanocyte differentiation associated)
- MAML2 (mastermind like transcriptional coactivator 2)
- FNDC3B (fibronectin type III domain containing 3B)
- SLC38A2 (solute carrier family 38 member 2)
- ERRFI1 (ERBB receptor feedback inhibitor 1)
- GPC6 (glypican 6)
- SERPINA3 (serpin family A member 3)
- SAMD4A (sterile alpha motif domain containing 4A)
- AKAP12 (A-kinase anchoring protein 12)
- GMDS (GDP-mannose 4,6-dehydratase)
- EHBP1 (EH domain binding protein 1)
- ROBO1 (roundabout guidance receptor 1)
- MSI2 (musashi RNA binding protein 2)
- SPTBN1 (spectrin beta, non-erythrocytic 1)
- SORL1 (sortilin related receptor 1)
- NPAS2 (neuronal PAS domain protein 2)
- PEG3 (paternally expressed 3)
- DLC1 (DLC1 Rho GTPase activating protein)
- ATXN1 (ataxin 1)
- PTTG1IP (PTTG1 interacting protein)
- ITGAV (integrin subunit alpha V)
- EML4 (EMAP like 4)
- RALGAPA2 (Ral GTPase activating protein catalytic subunit alpha 2)
- TF (transferrin)
- PLIN2 (perilipin 2)
- SOD2 (superoxide dismutase 2)
- DST (dystonin)
- NHSL1 (NHS like 1)
- RERE (arginine-glutamic acid dipeptide repeats)
- PTPRM (protein tyrosine phosphatase receptor type M)
- FRMD5 (FERM domain containing 5)
- RUNX1 (RUNX family transcription factor 1)
- EXT1 (exostosin glycosyltransferase 1)
- VPS54 (VPS54 subunit of GARP complex)
- SESTD1 (SEC14 and spectrin domain containing 1)
- ATP10A (ATPase phospholipid transporting 10A (putative))
- ASPH (aspartate beta-hydroxylase)
- FMNL2 (formin like 2)
- FAT1 (FAT atypical cadherin 1)
- AFDN (afadin, adherens junction formation factor)
- FBF1 (Fas binding factor 1)
- KIF1B (kinesin family member 1B)
- DTNA (dystrobrevin alpha)
- ABCA1 (ATP binding cassette subfamily A member 1)
- DCBLD2 (discoidin, CUB and LCCL domain containing 2)
- LRRTM4 (leucine rich repeat transmembrane neuronal 4)
- CP (ceruloplasmin)
- GBE1 (1,4-alpha-glucan branching enzyme 1)
- ARFGEF3 (ARFGEF family member 3)
- PARD3 (par-3 family cell polarity regulator)
- AHR (aryl hydrocarbon receptor)
- SOX5 (SRY-box transcription factor 5)
- WAC (WW domain containing adaptor with coiled-coil)
- FAM135A (family with sequence similarity 135 member A)
- ZMYND8 (zinc finger MYND-type containing 8)
- MAGI2 (membrane associated guanylate kinase, WW and PDZ domain containing 2)
- DOCK4 (dedicator of cytokinesis 4)
- NKD1 (NKD inhibitor of Wnt signaling pathway 1)
- MCL1 (MCL1 apoptosis regulator, BCL2 family member)
- VCL (vinculin)
- SPSB1 (splA/ryanodine receptor domain and SOCS box containing 1)
- KIAA1217 (KIAA1217)
- MTUS1 (microtubule associated scaffold protein 1)
- ARHGAP26 (Rho GTPase activating protein 26)
- DENND4A (DENN domain containing 4A)
- TRIO (trio Rho guanine nucleotide exchange factor)
- STK17A (serine/threonine kinase 17a)
- MYH9 (myosin heavy chain 9)
- ZHX2 (zinc fingers and homeoboxes 2)
- MBNL2 (muscleblind like splicing regulator 2)
- TANC1 (tetratricopeptide repeat, ankyrin repeat and coiled-coil containing 1)
- EPAS1 (endothelial PAS domain protein 1)
- IGF2BP2 (insulin like growth factor 2 mRNA binding protein 2)
- AGAP1 (ArfGAP with GTPase domain, ankyrin repeat and PH domain 1)
- TNS3 (tensin 3)
- PLXDC2 (plexin domain containing 2)
- WDFY2 (WD repeat and FYVE domain containing 2)
- EIF2AK2 (eukaryotic translation initiation factor 2 alpha kinase 2)
- TPM4 (tropomyosin 4)
- SNTB1 (syntrophin beta 1)
- CDK19 (cyclin dependent kinase 19)
- TRIM24 (tripartite motif containing 24)
- ARHGAP9 (Rho GTPase activating protein 9)
- PLA2G2A (phospholipase A2 group IIA)
- ATP1A4 (ATPase Na+/K+ transporting subunit alpha 4)
- SRPK1 (SRSF protein kinase 1)
- CDH2 (cadherin 2)
- RPS6KA3 (ribosomal protein S6 kinase A3)
- LAMC1 (laminin subunit gamma 1)
- RNF213 (ring finger protein 213)
- STK39 (serine/threonine kinase 39)
- RABGEF1 (RAB guanine nucleotide exchange factor 1)
- TNS1 (tensin 1)
- FOXN3 (forkhead box N3)
- MAP4K3 (mitogen-activated protein kinase kinase kinase kinase 3)
- IGF1R (insulin like growth factor 1 receptor)
- ACTN4 (actinin alpha 4)

Decreased expression (100):
- SERPINA1 (serpin family A member 1)
- MT2A (metallothionein 2A)
- RPS6 (ribosomal protein S6)
- RPS2 (ribosomal protein S2)
- RPS12 (ribosomal protein S12)
- HSP90B1 (heat shock protein 90 beta family member 1)
- PLCB1 (phospholipase C beta 1)
- HSP90AB1 (heat shock protein 90 alpha family class B member 1)
- RPLP1 (ribosomal protein lateral stalk subunit P1)
- SDC4 (syndecan 4)
- MDM2 (MDM2 proto-oncogene)
- RPS8 (ribosomal protein S8)
- RPL11 (ribosomal protein L11)
- IGFBP1 (insulin like growth factor binding protein 1)
- HSP90AA1 (heat shock protein 90 alpha family class A member 1)
- RPLP2 (ribosomal protein lateral stalk subunit P2)
- NPM1 (nucleophosmin 1)
- RPL37A (ribosomal protein L37a)
- RPL5 (ribosomal protein L5)
- RPL38 (ribosomal protein L38)
- JAK1 (Janus kinase 1)
- C3 (complement C3)
- RPL9 (ribosomal protein L9)
- RPL26 (ribosomal protein L26)
- RPS3 (ribosomal protein S3)
- PNRC1 (proline rich nuclear receptor coactivator 1)
- EIF5B (eukaryotic translation initiation factor 5B)
- MLLT10 (MLLT10 histone lysine methyltransferase DOT1L cofactor)
- RPL36 (ribosomal protein L36)
- RPS19 (ribosomal protein S19)
- RBM39 (RNA binding motif protein 39)
- TAX1BP1 (Tax1 binding protein 1)
- KDM3A (lysine demethylase 3A)
- RPL7 (ribosomal protein L7)
- SVIL (supervillin)
- WDR45B (WD repeat domain 45B)
- MATR3 (matrin 3)
- LCN2 (lipocalin 2)
- DNAJC1 (DnaJ heat shock protein family (Hsp40) member C1)
- RPL19 (ribosomal protein L19)
- NFKBIA (NFKB inhibitor alpha)
- NCKAP1 (NCK associated protein 1)
- LUC7L3 (LUC7 like 3 pre-mRNA splicing factor)
- PAPOLA (poly(A) polymerase alpha)
- EIF3A (eukaryotic translation initiation factor 3 subunit A)
- RPS13 (ribosomal protein S13)
- DHRS2 (dehydrogenase/reductase 2)
- BCL2L1 (BCL2 like 1)
- KTN1 (kinectin 1)
- ASH1L (ASH1 like histone lysine methyltransferase)
- SENP5 (SUMO specific peptidase 5)
- RRBP1 (ribosome binding protein 1)
- RSRC2 (arginine and serine rich coiled-coil 2)
- DHRS3 (dehydrogenase/reductase 3)
- NFKB1 (nuclear factor kappa B subunit 1)
- TNFSF14 (TNF superfamily member 14)
- RPL4 (ribosomal protein L4)
- SH3GLB1 (SH3 domain containing GRB2 like, endophilin B1)
- CLU (clusterin)
- GPHN (gephyrin)
- ATP5F1B (ATP synthase F1 subunit beta)
- CUL3 (cullin 3)
- SETD5 (SET domain containing 5)
- FUS (FUS DNA/RNA binding protein)
- GPBP1 (GC-rich promoter binding protein 1)
- RPL6 (ribosomal protein L6)
- YLPM1 (YLP motif containing 1)
- CNBP (CCHC-type zinc finger nucleic acid binding protein)
- CSNK1G3 (casein kinase 1 gamma 3)
- OLA1 (Obg like ATPase 1)
- TAF1D (TATA-box binding protein associated factor, RNA polymerase I subunit D)
- RPL18 (ribosomal protein L18)
- PNISR (PNN interacting serine and arginine rich protein)
- HSPA5 (heat shock protein family A (Hsp70) member 5)
- RPS15 (ribosomal protein S15)
- GOLGA4 (golgin A4)
- FGG (fibrinogen gamma chain)
- PRPF40A (pre-mRNA processing factor 40A)
- YBX3 (Y-box binding protein 3)
- NAMPT (nicotinamide phosphoribosyltransferase)
- RPL21 (ribosomal protein L21)
- CANX (calnexin)
- PTMA (prothymosin alpha)
- ITGA2 (integrin subunit alpha 2)
- BRD4 (bromodomain containing 4)
- XPR1 (xenotropic and polytropic retrovirus receptor 1)
- TPT1 (tumor protein, translationally-controlled 1)
- DDIT4 (DNA damage inducible transcript 4)
- BCLAF1 (BCL2 associated transcription factor 1)
- VGLL4 (vestigial like family member 4)
- SPAG9 (sperm associated antigen 9)
- YWHAB (tyrosine 3-monooxygenase/tryptophan 5-monooxygenase activation protein beta)
- CELF1 (CUGBP Elav-like family member 1)
- CARD16 (caspase recruitment domain family member 16)
- SET (SET nuclear proto-oncogene)
- RPS4X (ribosomal protein S4 X-linked)
- UBR5 (ubiquitin protein ligase E3 component n-recognin 5)
- RPS29 (ribosomal protein S29)
- ZFR (zinc finger RNA binding protein)
- CDC27 (cell division cycle 27)
